CPC006 U937 6H-BRD-K60219430-10.0
Homo sapiens, Enrichr library LINCS L1000 Chem Pert

Set type: genes differentially expressed after treatment with a drug or compound
Resource: https://clue.io/

Up-regulated or higher (81):
- FRS2 (fibroblast growth factor receptor substrate 2)
- ARHGEF18 (Rho/Rac guanine nucleotide exchange factor 18)
- CDK2AP1 (cyclin dependent kinase 2 associated protein 1)
- CPD (carboxypeptidase D)
- CBFA2T2 (CBFA2/RUNX1 partner transcriptional co-repressor 2)
- NAXD (NAD(P)HX dehydratase)
- USP15 (ubiquitin specific peptidase 15)
- CD55 (CD55 molecule (Cromer blood group))
- MLEC (malectin)
- CAPN10 (calpain 10)
- EXT1 (exostosin glycosyltransferase 1)
- CIZ1 (CDKN1A interacting zinc finger protein 1)
- ALDH7A1 (aldehyde dehydrogenase 7 family member A1)
- DLGAP1 (DLG associated protein 1)
- IL6ST (interleukin 6 cytokine family signal transducer)
- FLJ42627 (uncharacterized LOC645644)
- NPAS2 (neuronal PAS domain protein 2)
- PLPBP (pyridoxal phosphate binding protein)
- DCAF6 (DDB1 and CUL4 associated factor 6)
- WFDC8 (WAP four-disulfide core domain 8)
- CLCN7 (Cl-/H+ antiporter 7)
- DLGAP4 (DLG associated protein 4)
- FRZB (frizzled related protein)
- GPATCH8 (G-patch domain containing 8)
- TRIM13 (tripartite motif containing 13)
- TCF12 (transcription factor 12)
- CCL8 (C-C motif chemokine ligand 8)
- COPS8 (COP9 signalosome subunit 8)
- GPR12 (G protein-coupled receptor 12)
- ICA1 (islet cell autoantigen 1)
- CHRDL1 (chordin like 1)
- MPZL1 (myelin protein zero like 1)
- DTX2 (deltex E3 ubiquitin ligase 2)
- CACYBP (calcyclin binding protein)
- DCC (DCC netrin 1 receptor)
- CA12 (carbonic anhydrase 12)
- APLNR (apelin receptor)
- MARS1 (methionyl-tRNA synthetase 1)
- JMJD7 (jumonji domain containing 7)
- CLEC1B (C-type lectin domain family 1 member B)
- TM4SF1 (transmembrane 4 L six family member 1)
- CR2 (complement C3d receptor 2)
- DYRK1B (dual specificity tyrosine phosphorylation regulated kinase 1B)
- IREB2 (iron responsive element binding protein 2)
- CYP2E1 (cytochrome P450 family 2 subfamily E member 1)
- NUDT9 (nudix hydrolase 9)
- CILP (cartilage intermediate layer protein)
- ADH5 (alcohol dehydrogenase 5 (class III), chi polypeptide)
- ITGB4 (integrin subunit beta 4)
- ANKRA2 (ankyrin repeat family A member 2)
- GPC1 (glypican 1)
- EP400 (E1A binding protein p400)
- GCLC (glutamate-cysteine ligase catalytic subunit)
- BATF (basic leucine zipper ATF-like transcription factor)
- TANC2 (tetratricopeptide repeat, ankyrin repeat and coiled-coil containing 2)
- H2BC8 (H2B clustered histone 8)
- FASTKD5 (FASTK mitochondrial RNA regulator 5)
- ELP4 (elongator acetyltransferase complex subunit 4)
- IL22RA1 (interleukin 22 receptor subunit alpha 1)
- DNMT1 (DNA methyltransferase 1)
- CLTA (clathrin light chain A)
- CD3E (CD3 epsilon subunit of T-cell receptor complex)
- ARHGAP28 (Rho GTPase activating protein 28)
- CLASP2 (cytoplasmic linker associated protein 2)
- ALOX5AP (arachidonate 5-lipoxygenase activating protein)
- DSG2 (desmoglein 2)
- PHKA1 (phosphorylase kinase regulatory subunit alpha 1)
- SLC27A3 (solute carrier family 27 member 3)
- ICAM2 (intercellular adhesion molecule 2)
- COPS7B (COP9 signalosome subunit 7B)
- BTD (biotinidase)
- CYBB (cytochrome b-245 beta chain)
- FZD9 (frizzled class receptor 9)
- COIL (coilin)
- ALDOA (aldolase, fructose-bisphosphate A)
- NOTCH1 (notch receptor 1)
- GMNN (geminin DNA replication inhibitor)
- KCNQ1 (potassium voltage-gated channel subfamily Q member 1)
- CEP76 (centrosomal protein 76)
- CLPX (caseinolytic mitochondrial matrix peptidase chaperone subunit X)
- SPP1 (secreted phosphoprotein 1)

Down-regulated or lower (65):
- ACTR5 (actin related protein 5)
- ADCK2 (aarF domain containing kinase 2)
- ADD3 (adducin 3)
- ADSL (adenylosuccinate lyase)
- AMBP (alpha-1-microglobulin/bikunin precursor)
- AMPD1 (adenosine monophosphate deaminase 1)
- ANKRD36BP2 (ankyrin repeat domain 36B pseudogene 2)
- APEH (acylaminoacyl-peptide hydrolase)
- ASB1 (ankyrin repeat and SOCS box containing 1)
- ATP2A3 (ATPase sarcoplasmic/endoplasmic reticulum Ca2+ transporting 3)
- ATP5MJ (ATP synthase membrane subunit j)
- BABAM2 (BRISC and BRCA1 A complex member 2)
- BCR (BCR activator of RhoGEF and GTPase)
- CA6 (carbonic anhydrase 6)
- CBR3 (carbonyl reductase 3)
- CD68 (CD68 molecule)
- CDH17 (cadherin 17)
- CEACAM21 (CEA cell adhesion molecule 21)
- CHI3L1 (chitinase 3 like 1)
- CLDN7 (claudin 7)
- CNNM3 (cyclin and CBS domain divalent metal cation transport mediator 3)
- COMT (catechol-O-methyltransferase)
- CRELD1 (CRELD disulfide isomerase 1)
- CYB5R4 (cytochrome b5 reductase 4)
- DAXX (death domain associated protein)
- DKC1 (dyskerin pseudouridine synthase 1)
- DNAL4 (dynein axonemal light chain 4)
- DPY19L2P2 (DPY19L2 pseudogene 2)
- ENOPH1 (enolase-phosphatase 1)
- FKBP8 (FKBP prolyl isomerase 8)
- GATA3 (GATA binding protein 3)
- GFRA2 (GDNF family receptor alpha 2)
- GRK3 (G protein-coupled receptor kinase 3)
- HCG4 (HLA complex group 4)
- HEMK1 (HemK methyltransferase 1, mitochondrial release factors N(5)-glutamine)
- HMG20B (high mobility group 20B)
- HROB (homologous recombination factor with OB-fold)
- HSPA1A (heat shock protein family A (Hsp70) member 1A)
- HTR3A (5-hydroxytryptamine receptor 3A)
- KAT7 (lysine acetyltransferase 7)
- KHDRBS3 (KH RNA binding domain containing, signal transduction associated 3)
- LPGAT1 (lysophosphatidylglycerol acyltransferase 1)
- LRRC15 (leucine rich repeat containing 15)
- MELK (maternal embryonic leucine zipper kinase)
- NPBWR2 (neuropeptides B and W receptor 2)
- OXCT1 (3-oxoacid CoA-transferase 1)
- PLXDC1 (plexin domain containing 1)
- PNLIPRP2 (pancreatic lipase related protein 2 (gene/pseudogene))
- PODXL (podocalyxin like)
- PPP1R12B (protein phosphatase 1 regulatory subunit 12B)
- PRY (PTPN13 like Y-linked)
- RARB (retinoic acid receptor beta)
- REX1BD (required for excision 1-B domain containing)
- RFX1 (regulatory factor X1)
- SLC30A10 (solute carrier family 30 member 10)
- SLC38A6 (solute carrier family 38 member 6)
- SLC38A7 (solute carrier family 38 member 7)
- ST3GAL6 (ST3 beta-galactoside alpha-2,3-sialyltransferase 6)
- TSPAN6 (tetraspanin 6)
- URI1 (URI1 prefoldin like chaperone)
- UTP25 (UTP25 small subunit processome component)
- ZBTB3 (zinc finger and BTB domain containing 3)
- ZNF783 (zinc finger protein 783)
- ZNHIT2 (zinc finger HIT-type containing 2)
- ZSCAN12 (zinc finger and SCAN domain containing 12)
